Silenced gene: C16orf87
Species: Homo sapiens
Database: CM4AI KOLF21J CRISPRi Gene Perturbation Atlas, Harmonizome

Up-regulated genes (285):
RTBDN, GRIN1, GFY, STING1, CPLANE2, SHISA8, SPINK4, SBSN, S100A5, C8orf48, NCMAP, PGGHG, CAPS, INSL3, OXGR1, ISCU, SHCBP1L, ADAMTSL5, PLEKHG7, YIF1A, SERTM2, GSTA1, TEX13B, ZNF572, DIPK2A,
PTCRA, HSPB6, LURAP1L, ZNF335, DENND2D, ANKRD24, ARNT2, DACT3, UNC13C, FAXC, NOX3, SLC22A25, CPNE5, ADRB1, PKIB, TAS2R30, GLP2R, LOC124904542, GOLGA8K, C13orf46, RSPO1, MS4A4A, TLE6, VN1R1, LYL1,
APOBEC4, UTS2B, H2BW2, SMIM9, AP1B1, GFI1B, LYRM1, GJA9, QTMAN, PRDM6, PF4V1, EFCAB5, DLX4, FUT3, NLRP6, SLC25A31, CREBZF, REEP4, PCDHA13, PARP10, TMEM178A, ZNF600, DAAM2, BLNK, NPFF,
ARHGAP36, GTSE1, FIBIN, LMX1B, VCX3B, DCAF4L1, TONSL, CADPS, GLUD2, TSPAN1, SLC22A5, MAGEH1, CTSS, SLC7A9, GPR52, TUBA8, TNS4, EDN2, SMIM38, CACNG3, PTK6, TCEA3, DUSP13B, RAPSN, HIC1,
POLG, CEP170B, TAB2, TRIM15, TNR, SPATA31C2, UAP1L1, CD27, NBEAL1, PLK5, RIMBP2, DQX1, ERP27, OR52E5, MRM2, NCOA3, MST1R, TMED6, OR52A1, LILRA4, MUC1, GIPC3, AGAP2, PAEP, DNASE1L2,
TRIM16, PODXL2, ANKRD33, CD274, ZIM2, SYCE1L, TMPRSS12, JOSD2, FBN3, TBC1D28, ENPP3, TMIGD3, PRRX2, HEATR9, RASA4, KIT, HKDC1, TAS1R1, GLA, VPREB3, AMDHD1, TAS2R1, PADI1, VMO1, SEC13,
FCGRT, CBL, APOL1, TEX12, IGIP, GPD1, TSNAXIP1, LPO, SLC6A17, CSF1R, MSX1, NAPB, NCF1, CTF1, NR0B1, NXPE4, GPRC5A, CATSPERD, KLHL13, ADAM12, MORF4L2, SOHLH1, PCDHB5, ORM2, PCDHA1,
ANGPTL5, QRFPR, CLEC2A, GRB2, MTHFSD, WT1, OVOL1, MMP12, COA3, ARHGEF10L, G6PC1, CD3G, ZSWIM8, SPRR2F, HLA-DPB1, TMIGD2, ALX4, LOC124902436, F2RL3, KHDC1, DHX9, ASPA, NRP2, TCEA2, FHIT,
C11orf87, H4C14, GOLGA6L2, PSMG2, FAIM, CLNK, ECM1, NPIPB7, C11orf96, LRRC38, C20orf204, PER2, GCSAM, ANXA13, PROZ, TMT1B, TMEM236, PPP1CA, MON1B, IQGAP3, MUCL3, DHRS7, BMP5, PNPT1, TIMD4,
C1orf162, APOBEC3A, MYBPC3, G0S2, SLC35G6, SYT9, OR14A2, BOLL, GTF3A, TEX53, FLRT2, LIPJ, CBY1, SIX3, PTGFR, SLC4A1, GSTT4, TBPL2, PRB2, KCNJ1, ABCD2, PSORS1C2, PMCH, RHOJ, SLX1A,
SLC4A8, GLS, TNS1, CORIN, CCDC185, CMPK2, HHIPL2, PCDHB1, NEIL1, LRRC25, BMP3, PPP1R14D, DLL4, LPA, SNX16, KLF1, PCDHGA12, SERPINE1, SYCE3, CCNB2, SLC6A1, IDUA, ANKRD30B, APOBEC3C, C16orf86,
DDX4, GBA3, STC1, MAGEB3, CNTNAP3B, H1-6, GAS7, AADACL3, GREP1, ABHD16B
